Increased drug resistance in LNCaP, Apalutamide 2.0 µM
Homo sapiens, BioGRID ORCS

KO of hit genes resulted in increased resistance to the AR inhibitor apalutamide in LNCaP cells

Cells: LNCaP (Prostate Cancer Cell Line)
Setup: Drug Exposure, 6 Weeks, Apalutamide 2.0 µM
Phenotype: response to chemicals
Library: GECKO (CRISPRn, knockout, Cas9)
Format: Pool, positive selection
Genes scored: 22021
Analysis: MaGeCK
Hit criterion: Score.2 (p-Value) < 0.05
Study: Palit SA (2019), PMID 31855178

Hits (1098):
TLE3, AIP, ZIC2, CPEB4, MNT, AK3, FOXR1, CHD8, DPP9-AS1, INPP4B, S100A5, MIGA1, PEX6, GCG, NEURL1B, ABRA, C2CD5, TGM3, BAALC, GZMA, SIRT1, OR2L8, AHR, MTNR1A, SPATA31G1,
AKAP17A, ANK2, PHF7, LGALS2, CFHR2, NFXL1, NonTargetingControlGuideForHuman_0610, APP, OR1L1, PABIR3, TM9SF4, PMS2, ARHGEF35, DHH, MLH3, GTF3C6, TENM2, AKAP4, SNX19, UBE2E3, FGA, CTNNA1, C2orf80, ENPP1, ASPHD2,
MIR454, LINC01619, LAGE3, EDARADD, RTL1, FAABTP, RABEPK, ARL4A, PRODH, FOSB, BAZ1B, SLC36A2, ZNF547, SERINC4, PKP1, RNASE10, FHOD3, HTATIP2, MIR138-2, SETDB1, H4C1, TAAR9, ACAT1, ELOF1, OR51D1,
UNC93A, MIR34A, CCDC198, NKX3-2, PITPNA, ACD, CBY2, LRRTM1, KARS1, MSH6, H2BC8, SLC20A1, IKBKB, ARPC5L, MIR532, KRT76, TMEM41A, MARCHF3, ANKRD23, DENND1C, MIR374A, LST1, ISL2, MIR509-3, MIR6885,
POU4F2, MTERF4, RAD23A, TRAPPC3L, MS4A2, ANK3, ALDH8A1, MLH1, C22orf23, DMRTC2, OR56A3, FOXA3, PI4KA, OR52E6, MIR4751, PTPMT1, ZNF628, FAM25C, MAVS, TUBB1, MIR1276, TFCP2, TRIM25, PIAS1, SLC41A3,
PPP4R3A, PEX12, FBXO15, CHD7, RHOJ, SGSM3, KIFC2, DNAI4, ZNF555, COQ2, P2RX2, ARMCX1, C1QTNF4, UBE2S, ZNF729, GRIN2D, RBM27, C9orf50, CEACAM7, SEPTIN3, TMC7, B4GALNT2, ST7, IL1B, NonTargetingControlGuideForHuman_0181,
HSP90B1, ISYNA1, TIMP4, SSTR5, ELMOD3, URAD, NonTargetingControlGuideForHuman_0483, HJV, KANK2, GSK3B, ABCC12, GDF2, SP100, LDLRAD1, MAGEB4, IDH1, SLC30A9, SMAD6, MIR6796, SHF, NCOA6, MIR4684, HAGH, HOMER3, MIR221,
MIR941-4, ULBP1, WDR91, GYPA, ROM1, CRP, STRC, EEF1B2, GTF2IRD1, SPATA20, USP17L30, GHR, MIR4265, SEPTIN8, AADACL2, PNPLA6, SULT4A1, MIR6728, MIR4268, MIR431, TRAFD1, MIR3689D1, SLC35F2, PYDC1, FOXD4L5,
UBXN4, NOC2L, NUDT11, ERLN, BMP4, FPR3, KCTD1, TOB1, MIR6769B, LDAF1, RAPGEFL1, ACVR1, SURF6, ARPC5, IL10RB, FAM25G, SORCS2, EPS8L1, AGMAT, MIR6069, GLS, SIM1, DHRS4L1, MFN1, KCTD3,
OR6S1, KRT27, KCNJ3, RNF151, HIF3A, MFAP3L, CHP1, WBP2, TRIM42, RANBP6, MIR4282, BCL2L13, ACBD7, ZNF600, GHITM, TF, MIR3713, FCSK, TP53, IFT38, PHF6, GAB4, SPG11, CASK, NEK6,
DTX1, MIR892B, UGT2A2, SPINK5, MIR373, PLPP4, CBLN2, PPP1R3A, MYT1L, CACTIN, MIR553, SNX29, ATF7, OSCAR, WDCP, MTBP, SBK3, KDM6A, METTL25B, TAFA1, DNAJC21, MIR3936, KIF13B, LOC100533997, CDC37,
FAM151A, NABP2, IL18BP, VTI1A, TRPT1, ASCC2, CYTIP, MTA2, CRISPLD1, SEMA4C, FHL1, SIRPD, EVC2, IFNA14, FOXI2, NonTargetingControlGuideForHuman_0743, LDB1, STXBP2, SLC30A4, ABCC8, HDAC10, CPA6, FSD2, KCNJ10, MBNL2,
HNRNPCL2, NonTargetingControlGuideForHuman_0753, PC, C9orf163, MIR8073, PPIC, KNCN, LUC7L3, PYCR2, QTRT1, RITA1, FLVCR2, H4C16, PROKR1, NonTargetingControlGuideForHuman_0102, FGF14, UBE3C, SLC38A12, PIGP, ZNF528, PDE3A, MIR548Z, ACP1, MYOM3, DSTN,
DAPK2, NMRK1, MED29, ESCO2, CXCL9, MIR3689F, USP39, XAGE1B, TAL2, RTL4, PLA2G4B, CYP26A1, VHL, CST2, ZDHHC2, MIR192, SH2D5, MATCAP2, SPATA4, MKRN2, BLOC1S2, MIR7973-2, ZSWIM3, RLN1, RAB11FIP1,
PPP2R2B, PXDC1, SPHKAP, EFCAB9, RASSF1, KIZ, EHMT1, PRKN, MDFIC, ZNF317, HTR3C, NonTargetingControlGuideForHuman_0456, USP33, RNF185, RBM14-RBM4, NFKBIL1, IL3RA_Y, WDR83, LCE1B, SUPT20HL1, ARHGEF1, MDH2, NDUFA10, INPP5D, CT47A9,
LRRC61, HNRNPAB, EEF1A1, NACC2, UPK3A, P4HA1, IGFL1, IPO8, MIR6841, USH2A, FAM149A, PPCS, MIR181A2, PRR23A, CD207, CD33, GULP1, BAGE5, GET1, LTBP2, FMO4, CDKN2C, NonTargetingControlGuideForHuman_0910, MIR6852, SPATA19,
SPOCK3, MIR3160-2, MIR4727, MEOX2, PINK1, MIR563, OR2T3, OR9A2, NonTargetingControlGuideForHuman_0082, MIR181B1, NonTargetingControlGuideForHuman_0611, FES, PRSS55, UBOX5, CHPF, MIRLET7I, B3GALNT1, FAHD1, CCL3L3, BCL2A1, TRDN, RXRG, MIR4455, RBPJ, PSMC2,
ZHX1, SCTR, PHF13, SPATA9, MIR371B, C19orf38, CST11, MIR7844, PODXL2, SLC5A6, ACOT9, KCNK17, MIR4437, E2F8, FANCC, PRDM2, COQ10B, RNF103-CHMP3, NonTargetingControlGuideForHuman_0998, EXD1, CEACAM1, TRABD2B, FANCD2OS, CFAP52, MIR6756,
MID2, MIR1469, DSG2, CLEC19A, FBXO21, MIR4646, SLC6A17, PML, PCDHGB6, SSBP3, CGRRF1, SLITRK1, TMED7-TICAM2, SNTA1, SCAF4, BID, MRAP, MIR3161, CFH, CD46, MIR4742, NRK, NonTargetingControlGuideForHuman_0397, BCL2L15, BCL2,
BEST1, MIR378I, ZNF835, NUAK1, OR6T1, THSD1, CCDC85A, NonTargetingControlGuideForHuman_0824, ZBTB40, ARPC1B, TXNDC5, NXF3, MIR512-2, PALM3, SLC25A32, ONECUT1, PRR7, IL12B, DPY19L4, GBP3, THBS1, CCDC159, AHCTF1, EIF3H, DLGAP1,
MIR4735, TRIM49C, LHX4, SGTA, PTTG2, C6orf15, BCKDHA, IRX4, APOM, TOMM22, MIR520H, CD52, FBXO42, CNBP, CDKN2A, MIR103B1, HIVEP3, BTBD7, CDK8, FMNL2, IL17RA, CRISP1, CLEC1B, MED10, ATF7IP2,
SLC2A4RG, LRRC46, CEP104, BMPR2, MIR3616, XKR8, MIR3973, SLC22A3, EPHA4, CD248, FANK1, ARHGEF25, SSPN, CCDC140, KRTAP9-4, ACTL9, MAGEA2B, DKK4, PSTPIP1, GLDC, SNRPD2, KRT81, MEGF10, MAGEA9B, GCSH,
MIR891A, TRPM5, HPS6, NGF, CARD17P, SLC38A1, KIAA1328, TESK1, RAC3, R3HDM2, SEMA3A, SDF2L1, CKLF-CMTM1, SLC22A16, XTBD1, GNA14, DCAF12, AXL, KRTAP4-2, MIR504, BLOC1S3, BPY2C, RGL2, MFSD8, UBAC2,
PIK3AP1, PHOX2A, PHKA1, MIR30D, EEF2, MMAB, RASA4B, MIR6739, SPI1, MIR520F, PARP8, IDH3B, CCT5, EME2, LIN37, LYVE1, LRRC66, RNF10, PEX26, SP6, PNKD, SEMA4A, MIR3689C, MFAP2, RAB1A,
SCP2D1, GPBAR1, SORCS1, ITM2B, PRODH2, MIR1238, GYG1, CSF1R, MFSD12, NonTargetingControlGuideForHuman_0599, ZBTB7C, NFYB, IFT80, HCN4, MIR4490, MIR5572, BTN3A3, H2BW1, SLC38A9, NOXA1, FBXL14, SESN1, CACNG8, LYSMD2, VRK2,
MRRF, MCM4, KLK15, SNX4, GRN, GIMAP4, CD276, TMOD2, KCNE2, OR10J5, OR2AG1, NonTargetingControlGuideForHuman_0832, RHCE, SLC6A19, TMEM131L, DCAF17, GOLGA6D, TMEM120B, PI4KB, SAMD4B, RFPL2, USP47, DYNC2I1, NPTX2, MIR496,
CDC123, PDE5A, ADAMTS12, OR2M3, INTS11, NUDT10, ALS2CL, NPTN, MIR2114, ZNF486, TMEM33, FDCSP, SFTPA1, COLEC10, LPXN, ADAM23, MSH2, VIP, CTSO, NHLH2, CLEC7A, HADH, CYC1, C14orf132, CCDC107,
GOT1L1, TP73, ITGA11, MLKL, FBXO44, ELOA2, GGCX, TLN2, ABHD13, LAMC1, SF3B5, ACRV1, MOS, TGFB1, AGFG2, GGT7, P2RX5, MYO1C, ENOX1, EMP1, RMI2, KMT2B, AQP1, SPMIP6, RLN2,
MIR4693, CHN2, AK1, PRELID2, SNAI2, PLAGL2, MAP3K4, TEX2, ZNF134, DIPK1A, ADAM12, STK38L, ZNF524, ZCCHC13, ZDHHC13, ZBTB8B, CD34, DUSP13B, NLRC4, ZNF546, MIR6128, ZMAT1, IL4I1, SEMA6D, PPM1H,
CST9L, CHGB, KRT85, MIR8062, COL6A3, OR7G1, PARD6A, MIR3618, PEX14, TM9SF1, C20orf141, MIR6514, EYS, UBE2L3, TRAF3IP3, C20orf202, CCDC81, PAK6, LAT, GPR31, FAS, MAGEB16, MIR5009, OPLAH, DOK5,
SUPT3H, MIR3179-2, SPATA31A7, H2AC7, DST, C8orf74, AP3S2, FOLH1, AAK1, CT83, BLVRA, RFT1, ITIH2, ITGA4, MIR551B, MAP1LC3C, TYMP, PRLR, SLC5A10, TSPY8, CST3, TES, PRR13, CDON, JRK,
HROB, PEDS1-UBE2V1, RDH16, MIR548A3, CCNB2, SIPA1L3, TMEM215, OTUB1, MIR628, PLEKHG1, MIR548AT, DCAF15, MIR1279, RAD51, CASP1, LMO2, CREBL2, MIR562, CLDN2, SLC25A25, GOT2, ZNF83, TAS2R19, CBLL2, SETDB2,
NAIF1, VASH2, TLN1, PIERCE2, PEA15, INVS, OR52H1, MIR199A2, UGT1A9, ZNF530, OR2F2, KHDC1L, MXRA7, MIR4460, MBOAT2, ZNF816-ZNF321P, PAFAH1B3, TMEM230, GPR45, FKBP2, CRK, MIR548AD, ZNF441, ATRAID, MYH2,
CPPED1, MIR1285-2, TRIP12, LAPTM4A, GRIN2B, PCDHAC2, PROM2, TFAP2B, MIR4798, CXXC4, OR4K13, PRDM11, PERP, TMT1A, ARHGDIA, CCL4L2, FZD2, CDY2B, ARL14EPL, PPID, GREB1, GCDH, UQCC1, ERICH6, MIR921,
POMK, LRRC55, ABRAXAS2, GRAMD4, NonTargetingControlGuideForHuman_0109, MTRNR2L2, MIP, TBCEL, CCM2, PAK1, ABCA13, ZNF664-FAM101A, CCDC40, LONRF1, CARMIL3, ERC2, EBP, B9D1, DCPH1, INTS12, SHROOM2, NIPAL4, ALPI, AIFM3, MIR193A,
BBC3, STK39, ASB1, BPNT1, ACOT8, XPNPEP2, KCNK10, TECR, TFAP4, SLC25A35, FANCF, CRYBA4, SPIDR, EIF3CL, ARHGAP42, TMEM86B, JUNB, CACNG3, ZNRD2, TMEM88, SMPD3, NUCB1, GNA11, MAPK6, ZNF609,
IFT46, MIR372, MIR550B2, CCDC28A, SLC35F3, AXIN1, IGSF22, CASP8, BCO1, FAM228A, ZNF90, S1PR5, KRTAP5-8, OR10S1, UBALD1, BNIP2, BDKRB1, DEFB124, ZNF37A, MIR516B2, VAPB, ESRRB, PTPRE, MIR922, ERG28,
MIR133A2, ABCC11, KCNJ13, UBAP1L, SOX7, FLYWCH2, APOL3, RNF40, ZFP14, RTN4, PYGO1, ZNF791, MIR3126, FOXD4L6, ANKRD36, NR1D1, GRIK3, PHEX, ZNF737, MIR329-2, CALHM4, PDZD4, FLRT3, MIR6716, PDK1,
AKAP19, KRT23, IRF4, KLHL13, MIR323B, SYT16, RAB3GAP2, ITSN2, MAD2L1BP, SHPK, NonTargetingControlGuideForHuman_0349, MAP3K12, PLA2R1, SLC41A1, LHX2, TMEM255A, DENND4A, COG5, ALAD, SF3B2, MIR215, TYROBP, CTSB, PATZ1, CDY1B,
MATN4, TRAF7, LCE3B, DDX41, NAA40, STX17, CD24, PSMB8, CHRNB3, MIR7161, CES3, ANKRD46, AMIGO3, CAAP1, ZBTB49, BTN3A2, LRRN1, HENMT1, KLC4, NUDT2, PFN3, TMEM59L, MIR5691, GNGT1, PTPRS,
SLC25A34, OLFM2, TAS2R7, CORO1B, GPR68, CEBPD, NUP210, CCDC69, PSKH1, ITGB3, BEND7, PDLIM2, UNC5A, ACP4, TIMP3, ZNF43, ADD2, OR2F1, SEPTIN11, ACTL7A, PRH2, PRSS12, CFHR1, MMP19, HBB,
WNT9A, WSCD2, MIR548T, SLC35A2, KLHDC8A, YTHDC1, CDK5R2, APOL4, TMEM45B, COX7A2, RAB31, FLI1, SEPTIN5, VCX3B, RSPH14, HEYL, OR5P3, CHST2, JMJD7-PLA2G4B, BMERB1, MIR4540, KCNK16, SPINDOC, GAGE7, MIR4494,
PSPN, JCAD, PTCD1, NKX3-1, TSPAN3, SPATA31A1, MKNK2, OR2H2, SPINT1, NCKAP5, CLEC12B, MIR6736, AMZ1, TRMT2B, NonTargetingControlGuideForHuman_0912, COMMD4, RHOG, CYP4A11, THAP11, EIF2AK3, STAC3, SLC4A9, XIAP, CSTF2, ERAP1,
MIR4737, ZBTB44, AK4, ETF1, ZNF780A, ANKHD1-EIF4EBP3, MIR33B, HAP1, ERMAP, ZNF740, KBTBD12, ZNF836, LRRC14B, SIRT5, SNX14, ITIH4, MIR4794, GALT, ZNHIT3, HOXD1, CYRIA, TVP23A, SPATA45
